# Salicylic acid_CHP-212

Organism: Homo sapiens
Source: Harmonizome dataset Tahoe Therapeutics Tahoe 100M Perturbation Atlas
Set type: drug perturbation
Association: gene-drug perturbation associations by differential expression of gene following drug perturbation
Measurement: gene expression by RNA-seq

Salicylic acid perturbation in CHP-212 cell line (Tahoe Therapeutics)

Increased expression (100):
- VCL (vinculin)
- LSAMP (limbic system associated membrane protein)
- AKAP12 (A-kinase anchoring protein 12)
- FMN1 (formin 1)
- GBE1 (1,4-alpha-glucan branching enzyme 1)
- NALF1 (NALCN channel auxiliary factor 1)
- TLE4 (TLE family member 4, transcriptional corepressor)
- PRKCA (protein kinase C alpha)
- EXT1 (exostosin glycosyltransferase 1)
- SLC6A6 (solute carrier family 6 member 6)
- RNF213 (ring finger protein 213)
- NPAS2 (neuronal PAS domain protein 2)
- PTPRM (protein tyrosine phosphatase receptor type M)
- FNDC3A (fibronectin type III domain containing 3A)
- ZSWIM6 (zinc finger SWIM-type containing 6)
- ANTXR1 (ANTXR cell adhesion molecule 1)
- LINGO2 (leucine rich repeat and Ig domain containing 2)
- TRIO (trio Rho guanine nucleotide exchange factor)
- ST6GALNAC3 (ST6 N-acetylgalactosaminide alpha-2,6-sialyltransferase 3)
- INTS6 (integrator complex subunit 6)
- CEMIP (cell migration inducing hyaluronidase 1)
- PDE3A (phosphodiesterase 3A)
- PTPRD (protein tyrosine phosphatase receptor type D)
- TPM1 (tropomyosin 1)
- TENM4 (teneurin transmembrane protein 4)
- MEF2A (myocyte enhancer factor 2A)
- DPH6 (diphthamine biosynthesis 6)
- PDLIM5 (PDZ and LIM domain 5)
- GPC5 (glypican 5)
- VMP1 (vacuole membrane protein 1)
- SMYD3 (SET and MYND domain containing 3)
- PCBP3 (poly(rC) binding protein 3)
- ADGRB3 (adhesion G protein-coupled receptor B3)
- ZNF638 (zinc finger protein 638)
- HIVEP2 (HIVEP zinc finger 2)
- AEBP2 (AE binding protein 2)
- TANC2 (tetratricopeptide repeat, ankyrin repeat and coiled-coil containing 2)
- NREP (neuronal regeneration related protein)
- AUTS2 (activator of transcription and developmental regulator AUTS2)
- MSI2 (musashi RNA binding protein 2)
- PSD3 (pleckstrin and Sec7 domain containing 3)
- STK38L (serine/threonine kinase 38 like)
- COL4A1 (collagen type IV alpha 1 chain)
- FLT1 (fms related receptor tyrosine kinase 1)
- RAD51B (RAD51 paralog B)
- HOMER1 (homer scaffold protein 1)
- PDE10A (phosphodiesterase 10A)
- REV3L (REV3 like, DNA directed polymerase zeta catalytic subunit)
- ASCC3 (activating signal cointegrator 1 complex subunit 3)
- PACS1 (phosphofurin acidic cluster sorting protein 1)
- ERRFI1 (ERBB receptor feedback inhibitor 1)
- UBR5 (ubiquitin protein ligase E3 component n-recognin 5)
- CAMK1D (calcium/calmodulin dependent protein kinase ID)
- SLC2A3 (solute carrier family 2 member 3)
- FNDC3B (fibronectin type III domain containing 3B)
- THSD4 (thrombospondin type 1 domain containing 4)
- RPTOR (regulatory associated protein of MTOR complex 1)
- BPTF (bromodomain PHD finger transcription factor)
- MACF1 (microtubule actin crosslinking factor 1)
- IGFBP3 (insulin like growth factor binding protein 3)
- CYTH1 (cytohesin 1)
- STAT3 (signal transducer and activator of transcription 3)
- EPAS1 (endothelial PAS domain protein 1)
- THBS1 (thrombospondin 1)
- PRKAR1A (protein kinase cAMP-dependent type I regulatory subunit alpha)
- ELL2 (elongation factor for RNA polymerase II 2)
- HSPA8 (heat shock protein family A (Hsp70) member 8)
- FERMT2 (FERM domain containing kindlin 2)
- MPP2 (MAGUK p55 scaffold protein 2)
- COL4A2 (collagen type IV alpha 2 chain)
- SYNPO2 (synaptopodin 2)
- TUFT1 (tuftelin 1)
- MYO1E (myosin IE)
- KCTD16 (potassium channel tetramerization domain containing 16)
- VEGFA (vascular endothelial growth factor A)
- KAT6B (lysine acetyltransferase 6B)
- DUSP10 (dual specificity phosphatase 10)
- HDX (highly divergent homeobox)
- LRRC7 (leucine rich repeat containing 7)
- MYH9 (myosin heavy chain 9)
- ARID5B (AT-rich interaction domain 5B)
- FRMD4A (FERM domain containing 4A)
- GREM2 (gremlin 2, DAN family BMP antagonist)
- SMAD3 (SMAD family member 3)
- SIK2 (salt inducible kinase 2)
- ZC3H11A (zinc finger CCCH-type containing 11A)
- AGAP1 (ArfGAP with GTPase domain, ankyrin repeat and PH domain 1)
- HUWE1 (HECT, UBA and WWE domain containing E3 ubiquitin protein ligase 1)
- STXBP4 (syntaxin binding protein 4)
- SDK1 (sidekick cell adhesion molecule 1)
- HDAC4 (histone deacetylase 4)
- ZC3HAV1 (zinc finger CCCH-type containing, antiviral 1)
- PALM2AKAP2 (PALM2 and AKAP2 fusion)
- LPP (LIM domain containing preferred translocation partner in lipoma)
- WDFY3 (WD repeat and FYVE domain containing 3)
- DNMBP (dynamin binding protein)
- FAM13A (family with sequence similarity 13 member A)
- TBC1D22A (TBC1 domain family member 22A)
- DNM3 (dynamin 3)
- ITPRID2 (ITPR interacting domain containing 2)

Decreased expression (100):
DDX1, GAPDH, PTMA, VIM, IGF2, HSP90AB1, RPL23, RPS6, TPT1, TMSB10, RPS12, TOP2A, NUCKS1, HSP90AA1, RPS24, RPL37A, RPLP1, RPL34, COL1A1, RPL35A, EIF1, RPL19, B2M, PRRC2C, RPS27A,
RPL12, PABPC1, HMGB2, PKM, RPLP0, GOLGA4, FTL, ACTG1, RPL26, RPS3, RACK1, NAP1L1, NME2, KPNB1, UBC, ENO1, EIF3A, MAP1B, LPIN1, ARID4B, RPS19, SPARC, HSP90B1, RPL36, LMNA,
CENPF, WDR45B, PCBP2, GATA3, HSPA5, NPM1, LDHA, H3-3B, S100A9, RPS17, RPS25, RPS27, RPL37, EEF2, RPL32, SRPK2, RPL31, AHNAK, EIF4A1, RBM25, RPL38, RBPJ, RPL9, RPS8, DNAJC5,
HSPD1, RHOA, NOP58, RPL7A, SYT1, ANKRD12, WSB1, UBE2B, RPL5, CD36, RPS14, SEPTIN7, RPS11, GNAS, KTN1, NAMPT, ANKHD1, RPLP2, PRPF40A, S100A6, SQSTM1, ZFAND3, RPS29, CADM2, DDX5
